# AB-68-SC09_1uM

Organism: Homo sapiens
Source: Harmonizome dataset NIBR DRUG-seq U2OS MoA Box Gene Expression Profiles
Set type: drug perturbation
Association: gene-drug perturbation associations by differential expression of gene following drug perturbation
Measurement: gene expression by RNA-seq

Dose=1uM, Bicifadine, Norepinephrine Transporter (NET) Inhibitors;NMDA Antagonists;Serotonin Transporter (SERT) Inhibitors targeting SLC6A2, SLC6A4 (Novartis, 47953)

Increased expression (3):
CLEC4A, VCX2, MYL6

Decreased expression (3):
CTSB LTBP4 MRPS9

Link: https://pubchem.ncbi.nlm.nih.gov/compound/47953
